Screen: Regulation of cytokine production in Primary T-cells, Interleukin-2 (IL-2) 500 IU/ml
Species: Homo sapiens
Database: BioGRID ORCS
Description: Genes with a positive z-score are enriched in an IFN-gamma high population upon inhibition, suggesting inhibition of the gene activity increases cytokine production|Genes with a negative z-score are depleted in an IFN-gamma population upon inhibition, suggesting inhibition of the gene activity inhibits cytokine production
Cells: Primary T-cells (T cell)
Setup: Cytokine exposure, 8 Days, Interleukin-2 (IL-2) 500 IU/ml
Phenotype: protein/peptide accumulation
Library: Human CRISPRi sgRNA library Dolcetto (CRISPRi, inhibition, dCas9-KRAB)
Format: Pool, phenotype screen
Genes scored: 203
Analysis: MaGeCK
Study: Schmidt R (2022), PMID 35113687

Hits (203):
VAV1 ZAP70 CD3D CD3G LCP2 CD3E SRP68 CD247 CD28 LAT SRP19 CD2 TRAF6 PLCG1 SPTLC2 ITK MAP3K7 IFNG PTPRC PI4KB JAK1 LCK WAS STAT3 RAC2
PCYT2 IFNGR2 VPS35 SRP72 VPS29 TNFRSF1A SEL1L CUL1 MALT1 BCL10 SEC61A1 TAF6L SEH1L MEN1 SHOC2 TAF10 GRAP2 TADA1 IKBKG SUGT1 ETNK1 SAE1 DEF6 CHUK SH2D1A
TLN1 EIF2B2 UBA2 CREBBP RELA SPTSSA HNRNPL ATP6V1C1 MALT1-AS1 SPCS3 AQP3 TMX1 TXK RHOG RBCK1 MEAF6 SCRIB COG4 PRKAR1A TAF13 COG3 CBFB KIDINS220 PRDM1 EXOC4
HSPA5 OSBP SUPT5H FAF2 ZFAND2B TAF7 DHDDS RHOA SRPRB DOLPP1 TAF11 TAF8 ETF1 DHX36 PRKD2 MED12 TRADD DDA1 UBE2I PTPRCAP TADA2B UTP14C MOB4 BRPF1 HDAC7
HUS1 PIP4K2A EMP3 TASOR ZMYND11 BLTP1 IWS1 UMPS RBPJ RPL32 LAT2 SPOP AHR RPLP1 CSNK1G2 PTPN22 HIF1AN RPS11 PSMD13 RPL13A PDCD11 UBE2L3 PRMT1 RPL35A IKBKE
MCM5 PI4KA METAP2 RPL37A PIP5K1A RPS4X UBASH3A EP400 RPL14 RPS27A CSTF3 PPP1R8 PITPNB CTDSPL2 E2F1 PRKCH SYMPK NAA15 RPS13 RPS18 CBLL1 PCBP2 RPS5 CTPS1 SRRT
GCN1 NRF1 RPS20 RPL6 RPL36 RPL37 RPLP2 CPSF2 PPIH BRMS1 PSMD2 SMC3 CHERP SPN NUDC CDK12 USP5 PSMC2 RPL24 GIGYF2 EIF3F GAB3 RPS17 RPS8 EIF3B
RPL38 RPS10 POLR1F MTF1 PNISR RPL26 CAD DGKZ TONSL SLAMF6 MCM2 ARHGAP15 SLA2 RNF40 MYB RPL19 NMT1 EIF3K EIF3D BRD9 TSC1 PDGFRA MAP4K1 NFKB2 CBLB
PSMD4 CD5 RNF20
